Screen: Decreased resistance to drug in CH12F3, Zeocin 2.5 µg/mL
Species: Mus musculus
Database: BioGRID ORCS
Description: The authors combined chemical screens using 36 DNA-damaging compounds with targeted CRISPR knockout screens focused on 414 DNA repair genes in the mouse CH12F3 lymphoma cell line.
Cells: CH12F3 (Lymphoma Cell Line)
Setup: Drug Exposure, 12 Days, Zeocin 2.5 µg/mL
Phenotype: response to chemicals
Library: CRISPRn targeted mouse library (Liu, 2020) (CRISPRn, knockout, Cas9)
Format: Pool, negative selection
Genes scored: 566
Analysis: MaGeCK
Hit criterion: Score.1 (p-Value) < 0.05 AND Score.2 (FDR) < 0.05
Study: Liu X (2020), PMID 32355287

Hits (74):
- Pole2 (polymerase (DNA directed), epsilon 2 (p59 subunit)): p-Value 4.96e-06
- Rpl13a (ribosomal protein L13A): p-Value 4.96e-06
- Pold1 (polymerase (DNA directed), delta 1, catalytic subunit): p-Value 4.96e-06
- Trrap (transformation/transcription domain-associated protein): p-Value 4.96e-06
- Atm (ataxia telangiectasia mutated): p-Value 4.96e-06
- Pcna (proliferating cell nuclear antigen): p-Value 4.96e-06
- Rpa3 (replication protein A3): p-Value 4.96e-06
- Smarca5 (SNF2 related chromatin remodeling ATPase 5): p-Value 4.96e-06
- Nhej1 (non-homologous end joining factor 1): p-Value 4.96e-06
- Xrcc6 (X-ray repair cross complementing 6): p-Value 1.49e-05
- Lig4 (ligase IV, DNA, ATP-dependent): p-Value 2.48e-05
- Fancc (Fanconi anemia, complementation group C): p-Value 4.47e-05
- Smc1a (structural maintenance of chromosomes 1A): p-Value 4.47e-05
- Tdp1 (tyrosyl-DNA phosphodiesterase 1): p-Value 7.44e-05
- Fancm (Fanconi anemia, complementation group M): p-Value 7.44e-05
- Ppp4c (protein phosphatase 4, catalytic subunit): p-Value 7.44e-05
- Smc3 (structural maintenance of chromosomes 3): p-Value 8.44e-05
- Pole (polymerase (DNA directed), epsilon): p-Value 8.44e-05
- Hinfp (histone H4 transcription factor): p-Value 8.44e-05
- Polq (polymerase (DNA directed), theta): p-Value 9.43e-05
- Ercc6l2 (excision repair cross-complementing rodent repair deficiency, complementation group 6 like 2): p-Value 0.000104
- Snrpe (small nuclear ribonucleoprotein E): p-Value 0.000114
- Xrcc2 (X-ray repair complementing 2): p-Value 0.000223
- Npm1 (nucleophosmin 1): p-Value 0.000223
- Mdc1 (mediator of DNA damage checkpoint 1): p-Value 0.000233
- Cpsf1 (cleavage and polyadenylation specific factor 1): p-Value 0.000243
- Abraxas1 (BRCA1 A complex subunit): p-Value 0.000253
- Exo1 (exonuclease 1): p-Value 0.000263
- Brcc3 (BRCA1/BRCA2-containing complex, subunit 3): p-Value 0.000333
- Rad51c (RAD51 paralog C): p-Value 0.000372
- Nbn (nibrin): p-Value 0.000372
- Supt6 (SPT6, histone chaperone and transcription elongation factor): p-Value 0.000382
- Fancg (Fanconi anemia, complementation group G): p-Value 0.000422
- Ercc2 (excision repair cross-complementing rodent repair deficiency, complementation group 2): p-Value 0.000462
- Ube2f (ubiquitin-conjugating enzyme E2F (putative)): p-Value 0.00062
- Rpa1 (replication protein A1): p-Value 0.00062
- Ppp4r2 (protein phosphatase 4, regulatory subunit 2): p-Value 0.00064
- Smarcb1 (SWI/SNF related BAF chromatin remodeling complex subunit B1): p-Value 0.00065
- H2ax (H2A.X variant histone): p-Value 0.000779
- Lars1 (leucyl-tRNA synthetase 1): p-Value 0.000799
- Tfrc (transferrin receptor): p-Value 0.000938
- Xrcc5 (X-ray repair complementing 5): p-Value 0.000968
- Snrpb (small nuclear ribonucleoprotein B): p-Value 0.00112
- Dclre1c (DNA cross-link repair 1C): p-Value 0.00115
- Ascc3 (activating signal cointegrator 1 complex subunit 3): p-Value 0.00134
- Cdc45 (cell division cycle 45): p-Value 0.00141
- Mtor (mechanistic target of rapamycin kinase): p-Value 0.00143
- Vcp (valosin containing protein): p-Value 0.00144
- Poll (polymerase (DNA directed), lambda): p-Value 0.00153
- Prkdc (protein kinase, DNA activated, catalytic polypeptide): p-Value 0.00155
- Ube2a (ubiquitin-conjugating enzyme E2A): p-Value 0.00158
- Fanca (Fanconi anemia, complementation group A): p-Value 0.00164
- Trp53bp1 (transformation related protein 53 binding protein 1): p-Value 0.00164
- Paxx (non-homologous end joining factor): p-Value 0.00168
- Babam1 (BRISC and BRCA1 A complex member 1): p-Value 0.00171
- Esco2 (establishment of sister chromatid cohesion N-acetyltransferase 2): p-Value 0.00173
- Rps3 (ribosomal protein S3): p-Value 0.00208
- Rnaseh2a (ribonuclease H2, large subunit): p-Value 0.0021
- Cdca5 (cell division cycle associated 5): p-Value 0.00224
- Mrpl2 (mitochondrial ribosomal protein L2): p-Value 0.00227
- Ipo7 (importin 7): p-Value 0.00318
- Gins4 (GINS complex subunit 4): p-Value 0.00392
- Lig3 (ligase III, DNA, ATP-dependent): p-Value 0.00402
- Trim28 (tripartite motif-containing 28): p-Value 0.00417
- Rnf8 (ring finger protein 8): p-Value 0.00443
- Xrcc3 (X-ray repair complementing 3): p-Value 0.00463
- Rnf168 (ring finger protein 168): p-Value 0.00499
- Rad51 (RAD51 recombinase): p-Value 0.00502
- Tbca (tubulin cofactor A): p-Value 0.00502
- Rtel1 (regulator of telomere elongation helicase 1): p-Value 0.00515
- Chek1 (checkpoint kinase 1): p-Value 0.0053
- Parp1 (poly (ADP-ribose) polymerase family, member 1): p-Value 0.0055
- Chaf1b (chromatin assembly factor 1, subunit B): p-Value 0.00606
- Paxip1 (PAX interacting (with transcription-activation domain) protein 1): p-Value 0.00653
